CPC007 A375 24H-BRD-K95196255-10.0
Homo sapiens, Enrichr library LINCS L1000 Chem Pert

Set type: genes differentially expressed after treatment with a drug or compound
Resource: https://clue.io/

Up-regulated or higher (207):
AASS ABCA4 ABCA5 ABCA6 ABCC6 ABR ACTL7A ACVR1 ADAM28 ADAMTS7 ADCY2 ADRA1A ADSL AKR1B1 AKT1 ALDH3A1 ALDH3A2 ALDH4A1 ALG12 AP2S1 APBA1 APC2 APOC1 APOE AQP1
ARHGAP19 ARHGAP22 ARHGAP35 ARHGEF3 ARIH1 ARL4A ARL8B ARMC1 ARSD ASRGL1 ATP11A ATP2B3 ATP2C1 ATP6V1D ATP6V1F ATXN2L B9D2 BAP1 BIRC2 BMP10 BRD3OS BTBD3 BTF3P11 BZW1 C11orf71
CA3 CACNA1G CALM3 CALU CAP2 CAPN10 CBX3 CCDC144A CCDC30 CCDC59 CCL25 CCND1 CCR9 CD300A CD3E CD44 CDC42EP1 CDH17 CDH6 CDKN2D CENPS CEP72 CEP76 CEP83 CERS4
CHD8 CHMP4A CHMP6 CLDN15 CLN5 CLN8 CNMD COL1A1 COLGALT2 CORIN CPD CRELD2 CRX CTBP2 CYP4A11 CYP51A1 DAP DBH DCAF11 DDB2 DGCR6L DMWD DTNA DTX2 EIF1AX
ELAC2 ELAVL2 EPM2A ERG FGF14 FGF5 FLJ42627 FOXC2 FOXL1 FOXN3 FOXRED2 GABRA3 GADD45B GAPDH GDF10 GET1 GHR GNL3L GPATCH1 GPC4 GRM1 GRN GTF2H3 GUF1 GZMA
H2BC8 HAVCR1 HEMK1 HHLA1 HIGD1B HLF HNF4G HNRNPAB HOMER2 HSPA1L IGFBP1 IGHM IL13RA1 IL16 ITPR1 JPT2 KAT7 KCNF1 KCNN4 KHDRBS3 KIF5C KIR2DS5 KRT10 LAMA2 LAMB4
LAP3 LDAH LIMS1 MAPRE3 MGRN1 MPC2 MTERF3 NCAPD2 NKAPD1 NOS3 NOSIP NPAS2 NPHP4 NR0B1 NR0B2 NR1H2 NUBP2 OAT OGFRL1 OMD PATJ PAX4 PLCE1 PLS1 PPFIBP2
PPIA PPP1CC PRCP PRPF18 PRY PTK2B PTPN12 RAP1GAP RBM12B REG1CP SCRN1 SLC14A2 SLC27A3 SLC5A6 SMC1A SMNDC1 TAFAZZIN TALDO1 TANC2 TANK TBC1D9B TCERG1 TGFB2 TLCD3A TMEM63A
TRAM2 TRAPPC3 UBE2C UBQLN2 UGT8 UTP14A ZNF512B

Down-regulated or lower (140):
- ACOT13 (acyl-CoA thioesterase 13)
- ACTR5 (actin related protein 5)
- ADD3 (adducin 3)
- ADGRE3 (adhesion G protein-coupled receptor E3)
- ADO (2-aminoethanethiol dioxygenase)
- AGBL5 (AGBL carboxypeptidase 5)
- AGL (amylo-alpha-1,6-glucosidase and 4-alpha-glucanotransferase)
- AKAP9 (A-kinase anchoring protein 9)
- AP1S2 (adaptor related protein complex 1 subunit sigma 2)
- AP4S1 (adaptor related protein complex 4 subunit sigma 1)
- APAF1 (apoptotic peptidase activating factor 1)
- APOE (apolipoprotein E)
- APPBP2 (amyloid beta precursor protein binding protein 2)
- ARHGEF40 (Rho guanine nucleotide exchange factor 40)
- ARID1A (AT-rich interaction domain 1A)
- ASB1 (ankyrin repeat and SOCS box containing 1)
- ASF1B (anti-silencing function 1B histone chaperone)
- ATF7IP (activating transcription factor 7 interacting protein)
- ATP5MJ (ATP synthase membrane subunit j)
- ATP5PB (ATP synthase peripheral stalk-membrane subunit b)
- ATP6V1D (ATPase H+ transporting V1 subunit D)
- ATP8B2 (ATPase phospholipid transporting 8B2)
- ATP8B4 (ATPase phospholipid transporting 8B4 (putative))
- BEND5 (BEN domain containing 5)
- BIRC5 (baculoviral IAP repeat containing 5)
- BMP7 (bone morphogenetic protein 7)
- BNC1 (basonuclin zinc finger protein 1)
- BRIX1 (biogenesis of ribosomes BRX1)
- C2CD2 (C2 calcium dependent domain containing 2)
- CACNA1I (calcium voltage-gated channel subunit alpha1 I)
- CACNA1S (calcium voltage-gated channel subunit alpha1 S)
- CALR (calreticulin)
- CAPN6 (calpain 6)
- CAPNS1 (calpain small subunit 1)
- CAPRIN1 (cell cycle associated protein 1)
- CAPRIN2 (caprin family member 2)
- CASP10 (caspase 10)
- CCNP (cyclin P)
- CCZ1 (CCZ1 vacuolar protein trafficking and biogenesis associated)
- CD164 (CD164 molecule)
- CD69 (CD69 molecule)
- CD84 (CD84 molecule)
- CD86 (CD86 molecule)
- CDC42SE1 (CDC42 small effector 1)
- CDKL5 (cyclin dependent kinase like 5)
- CEACAM5 (CEA cell adhesion molecule 5)
- CEBPB (CCAAT enhancer binding protein beta)
- CFTR (CF transmembrane conductance regulator)
- CLDN11 (claudin 11)
- CLIC4 (CLIC family member 4)
- CLTCL1 (clathrin heavy chain like 1)
- CNIH1 (cornichon family member 1)
- CNOT7 (CCR4-NOT transcription complex subunit 7)
- COL4A6 (collagen type IV alpha 6 chain)
- COL5A1 (collagen type V alpha 1 chain)
- COX7C (cytochrome c oxidase subunit 7C)
- CPSF7 (cleavage and polyadenylation specific factor 7)
- CRYBB1 (crystallin beta B1)
- CSGALNACT2 (chondroitin sulfate N-acetylgalactosaminyltransferase 2)
- CYP1A1 (cytochrome P450 family 1 subfamily A member 1)
- CYP2D6 (cytochrome P450 family 2 subfamily D member 6 (gene/pseudogene))
- CYP3A43 (cytochrome P450 family 3 subfamily A member 43)
- DAG1 (dystroglycan 1)
- DAXX (death domain associated protein)
- DBN1 (drebrin 1)
- DDR2 (discoidin domain receptor tyrosine kinase 2)
- DEGS1 (delta 4-desaturase, sphingolipid 1)
- DENR (density regulated re-initiation and release factor)
- DIAPH1 (diaphanous related formin 1)
- DLD (dihydrolipoamide dehydrogenase)
- DNPH1 (2'-deoxynucleoside 5'-phosphate N-hydrolase 1)
- DSN1 (DSN1 component of MIS12 kinetochore complex)
- EBP (EBP cholestenol delta-isomerase)
- EGFR (epidermal growth factor receptor)
- EID1 (EP300 interacting inhibitor of differentiation 1)
- ELMO1 (engulfment and cell motility 1)
- ENOPH1 (enolase-phosphatase 1)
- EPHA4 (EPH receptor A4)
- FAM215A (family with sequence similarity 215 member A)
- FAM53B (family with sequence similarity 53 member B)
- FERMT2 (FERM domain containing kindlin 2)
- FGFR3 (fibroblast growth factor receptor 3)
- FOXO3 (forkhead box O3)
- FRMPD4 (FERM and PDZ domain containing 4)
- GFI1B (growth factor independent 1B transcriptional repressor)
- GMIP (GEM interacting protein)
- GNAS (GNAS complex locus)
- GPATCH3 (G-patch domain containing 3)
- GRK3 (G protein-coupled receptor kinase 3)
- GTF2A1 (general transcription factor IIA subunit 1)
- GTF2H5 (general transcription factor IIH subunit 5)
- GTPBP4 (GTP binding protein 4)
- H2AC8 (H2A clustered histone 8)
- H2AZ2 (H2A.Z variant histone 2)
- H3-3B (H3.3 histone B)
- HFE (homeostatic iron regulator)
- HMBS (hydroxymethylbilane synthase)
- HOXB8 (homeobox B8)
- HROB (homologous recombination factor with OB-fold)
- IKBKE (inhibitor of nuclear factor kappa B kinase subunit epsilon)
- KCNA6 (potassium voltage-gated channel subfamily A member 6)
- KCNN2 (potassium calcium-activated channel subfamily N member 2)
- KIFBP (kinesin family binding protein)
- LSR (lipolysis stimulated lipoprotein receptor)
- MAN2B1 (mannosidase alpha class 2B member 1)
- NOP14-AS1 (NOP14 antisense RNA 1)
- NPRL3 (NPR3 like, GATOR1 complex subunit)
- NRSN2 (neurensin 2)
- NRXN2 (neurexin 2)
- NTRK2 (neurotrophic receptor tyrosine kinase 2)
- OXCT1 (3-oxoacid CoA-transferase 1)
- PCM1 (pericentriolar material 1)
- PEBP1 (phosphatidylethanolamine binding protein 1)
- PHC1 (polyhomeotic homolog 1)
- PIK3R3 (phosphoinositide-3-kinase regulatory subunit 3)
- POLG2 (DNA polymerase gamma 2, accessory subunit)
- POU2F2 (POU class 2 homeobox 2)
- POU4F3 (POU class 4 homeobox 3)
- PRSS23 (serine protease 23)
- PRUNE1 (prune exopolyphosphatase 1)
- PSME2 (proteasome activator subunit 2)
- PTPN1 (protein tyrosine phosphatase non-receptor type 1)
- RADX (RPA1 related single stranded DNA binding protein, X-linked)
- RETREG2 (reticulophagy regulator family member 2)
- RPL23AP7 (ribosomal protein L23a pseudogene 7)
- RPN1 (ribophorin I)
- SOX11 (SRY-box transcription factor 11)
- STAT5B (signal transducer and activator of transcription 5B)
- SYNRG (synergin gamma)
- TBC1D9 (TBC1 domain family member 9)
- TFDP1 (transcription factor Dp-1)
- TIMM17B (translocase of inner mitochondrial membrane 17B)
- TOP2A (DNA topoisomerase II alpha)
- WNT7A (Wnt family member 7A)
- WSB2 (WD repeat and SOCS box containing 2)
- ZC2HC1C (zinc finger C2HC-type containing 1C)
- ZNF783 (zinc finger protein 783)
- ZNF79 (zinc finger protein 79)
- ZNHIT2 (zinc finger HIT-type containing 2)
- ZNHIT6 (zinc finger HIT-type containing 6)
